Gene set: myc 00000000 e13dot5 heart lof mouse gpl4865 gse7162
Species: Mus musculus
Database: Enrichr library TF-LOF Expression from GEO
Study: GSE7162
Set type: genes differentially expressed after knockdown, knockout, mutation or overexpression of the named gene
Resource: http://www.ncbi.nlm.nih.gov/geo/

Up-regulated or higher (75):
6430571L13Rik Alg14 Atrx BC049715 Bcl2 Cat Cimip5 Clasp1 Cnnm1 Cpox Ddx39a Dennd10 Dkk4 Drc11 Epha10 Epha3 Eri1 Faim Fut8 Gpbp1l1 Gstm5 Ilf2 Ins2 Irf9 Itgae
Kansl1l Kpna3 Larp4b Lgals4 Lmod2 Ltap1 Ly6i Mcph1 Mtcp1 Ocstamp Olfm1 Or10d1c Or7d10 Or7e173 Pak5 Pigf Pmvk Prkn Prpf38a Prr15 Prss23 Psmd10 Pstpip2 Rb1cc1 Rnpc3
Rpl31 Saxo6 Sec24a Sfr1 Sh3glb1 Snapc5 Son Spcs1 Stc1 Stk16 Tardbp Tatdn3 Tex2 Tmem128 Tmem218 Tmem230 Tph1 Trim68 Tssk2 Ttc23 Tuba8 Ugt1a6a Yme1l1 Zfp202 Zfp521

Down-regulated or lower (76):
Gga1, Nrtn, Gsdma, Gtf3a, Tnrc18, Tmem220, C1qtnf6, Dtna, Exoc3l, Zbtb6, Zbtb37, Extl3, Lmna, Plec, Sorcs1, Alg1, Zfp704, Hr, Tlx2, Dcaf4, Tgif2, Reg3d, Vmn2r7, Plpp1, H2-D1,
Nhlh2, Psapl1, Or51a43, Kcnc2, Il1f10, Tbc1d20, Mrm3, Htra2, Pnkp, Prl3b1, Pmm1, Pnkd, Pld3, Zfp628, Or2n1, Acot7, Usp38, Atp6v0d1, Tcte2, Dipk1b, Eif3g, Svopl, Ercc4, Nudt9, Oas1g,
2700079J08Rik, Dhcr24, Lynx1, C1qbp, Rab5a, Krtap1-5, Rab3il1, Prl7b1, Lin7b, Or4c123, Vmn1r14, Sct, Asb17, Or8j3, Tpgs1, Tamalin, Cd4, Slc38a12, Adam1b, Csnk1d, Lix1, Tvp23b, Nmnat1, Dpf3, Gm5111,
Vmn1r66
